# CPC013 A549 24H-BRD-K74133369-10.0

Organism: Homo sapiens
Source: Enrichr library LINCS L1000 Chem Pert
Set type: genes differentially expressed after treatment with a drug or compound
Resource: https://clue.io/

Up-regulated or higher (64):
AAK1, ABCA5, ABCA6, ABI2, ADCY2, ADCYAP1, ADRA1A, ALG12, ALMS1, ALOX5AP, ANKRD12, ANP32A, AP1M2, APEH, ARID5A, ASB4, ASF1A, ASIC2, ATP2B1, ATP2B2, BMP7, CBLL1, CCHCR1, CD81, CEP76,
CEP83, CFH, CLN3, CREB1, DNTTIP2, DOCK6, DPM2, EDA, EIF4B, EP300, FBXL12, GAPDH, GJB3, GLP2R, GPR22, HDC, HEBP1, HEMK1, HLF, HLTF, HSD17B11, ID2, INO80B, ITGA8, MIA2,
MRPS2, NPBWR2, NPC1, NRIP1, PHKB, PPARG, RAB15, RAE1, RRP1B, RRP8, SLC5A6, SNCA, STX1A, TRIM13

Down-regulated or lower (31):
ABHD5, ACADL, ADAM5, AHCYL2, ANKRD12, APPBP2, ASS1, ATP6V1E1, CALU, CCNF, CD40, CRTAP, DDX27, DLX4, EIF4EBP1, GFPT1, GM2A, GNG5, HEATR1, IER3IP1, IL1R1, KCNQ3, KIFBP, LAMA3, NR4A3,
OXCT1, PAFAH1B3, PPWD1, RETREG2, STAT5B, ZNF132
